Perturb_7720_KD_METTL3_SRP394934
Homo sapiens, Harmonizome dataset PerturbAtlas Signatures of Differentially Expressed Genes for Gene Perturbations

KD perturbation targeting METTL3 in HeLa cell line (Study accession: SRP394934) (PerturbAtlas)

Set type: gene perturbation
Association: gene-gene perturbation associations by differential expression of gene A following perturbation of gene B
Measurement: gene expression by RNA-seq

Increased expression (4):
- LRRC75A (leucine rich repeat containing 75A)
- C1orf122 (chromosome 1 open reading frame 122)
- DNASE1 (deoxyribonuclease 1)
- GDF9 (growth differentiation factor 9)

Decreased expression (2):
- KRT8 (keratin 8)
- JRK (Jrk helix-turn-helix protein)
